Gene set: BRD-K27424042
Species: Homo sapiens
Database: Harmonizome dataset LINCS L1000 CMAP Chemical Perturbation Consensus Signatures
Set type: small molecule perturbation
Association: gene-small molecule associations by differential expression of gene following small molecule perturbation
Measurement: gene expression by L1000 assay

Increased expression (26):
VPS28, SLC25A37, PNLIPRP2, MAP2K7, SPEN, TGFBR2, MX2, SLC5A6, KLK3, XPO7, ZNF7, LGALS9, SLC39A2, SLC52A2, RCOR3, LST1, ID4, BPHL, SMPD1, TP53I11, NBPF10, PDXDC1, IRF8, EPHX2, ANKFY1,
PACSIN2

Decreased expression (28):
APBB2, BMP4, ASAP2, FXR1, ADAM5, GNAS, MNAT1, ITGB1BP1, GPRC5D, PNKP, TOX, TCTN1, TMEM243, RIMS2, MTMR10, NME1, TUBA1B, ADAM29, TPBG, CFL1, BMP7, TRO, RPA3, WDR41, LAMP5,
TEX14, BTG4, PPP4R4
